Organism: Homo sapiens
Source: Harmonizome dataset Tahoe Therapeutics Tahoe 100M Perturbation Atlas
Set type: drug perturbation
Association: gene-drug perturbation associations by differential expression of gene following drug perturbation
Measurement: gene expression by RNA-seq

Increased expression (100):
VEGFA PCBP2 HSP90AB1 ZNF292 MED13L RNF145 HOXA3 PELI1 NFIB PNISR SSBP2 RSRC1 USP9X ZEB1 H1-2 TAPBP CKAP5 PDE4B MEST AGPAT5 TBK1 MNAT1 YEATS2 NAMPT FKBP5
DSCAM UACA GBE1 SRSF11 SUCO POM121 EIF4G2 PCCA ACBD3 CDK19 TOP2B ARRDC3 ARID1B HIVEP2 EYA1 FGF10 RAB6A GPC6 HOXC6 SRSF4 CYLD LINGO2 TP53BP1 ACTR3 MSMO1
KIF15 OPTN FAR1 VPS54 PPP2R2A H1-4 PANK3 SPAG9 NUS1 RBFOX2 HELZ IGF2 ITPRID2 SOX9 ATL2 HMGB2 SRP54 KDM7A HIVEP1 PRKRA LONP2 SP3 GAPVD1 GOLPH3 NFE2L1
ATF7IP SMAP1 TTK GGNBP2 HELLS TBC1D15 LEMD3 MSN CNOT8 SEC23A PHC3 RNPS1 PIK3R1 WDR41 SLC41A2 CCNL1 ZFP36L1 CIRSR NFKB2 BHLHE40 NCAPG2 DENND5A INTU CAPZA2 CEP170

Decreased expression (100):
- VIM (vimentin)
- CADM2 (cell adhesion molecule 2)
- PRKG1 (protein kinase cGMP-dependent 1)
- MGP (matrix Gla protein)
- HMGA2 (high mobility group AT-hook 2)
- SOX4 (SRY-box transcription factor 4)
- PEG10 (paternally expressed 10)
- PTMA (prothymosin alpha)
- FGFR1 (fibroblast growth factor receptor 1)
- SCD (stearoyl-CoA desaturase)
- ACTG1 (actin gamma 1)
- RPS24 (ribosomal protein S24)
- GAPDH (glyceraldehyde-3-phosphate dehydrogenase)
- TPT1 (tumor protein, translationally-controlled 1)
- CANX (calnexin)
- AFF4 (ALF transcription elongation factor 4)
- RPLP1 (ribosomal protein lateral stalk subunit P1)
- RPS8 (ribosomal protein S8)
- RPLP0 (ribosomal protein lateral stalk subunit P0)
- VCL (vinculin)
- RPS6 (ribosomal protein S6)
- TPK1 (thiamin pyrophosphokinase 1)
- TMSB10 (thymosin beta 10)
- HNRNPA2B1 (heterogeneous nuclear ribonucleoprotein A2/B1)
- B3GALT1 (beta-1,3-galactosyltransferase 1)
- HSP90AA1 (heat shock protein 90 alpha family class A member 1)
- RPL19 (ribosomal protein L19)
- RAB7A (RAB7A, member RAS oncogene family)
- RPL35A (ribosomal protein L35a)
- RACK1 (receptor for activated C kinase 1)
- ZFAND3 (zinc finger AN1-type containing 3)
- TMSB4X (thymosin beta 4 X-linked)
- ARL6IP1 (ARL6 interacting reticulophagy regulator 1)
- RPL37 (ribosomal protein L37)
- RPL31 (ribosomal protein L31)
- IER3 (immediate early response 3)
- MSRB3 (methionine sulfoxide reductase B3)
- FBXL7 (F-box and leucine rich repeat protein 7)
- TRIO (trio Rho guanine nucleotide exchange factor)
- TPM4 (tropomyosin 4)
- ERBIN (erbb2 interacting protein)
- TBCA (tubulin folding cofactor A)
- PKM (pyruvate kinase M1/2)
- MT2A (metallothionein 2A)
- JMJD1C (jumonji domain containing 1C)
- LDHA (lactate dehydrogenase A)
- HSP90B1 (heat shock protein 90 beta family member 1)
- RPL34 (ribosomal protein L34)
- COL1A2 (collagen type I alpha 2 chain)
- TCF12 (transcription factor 12)
- ARIH1 (ariadne RBR E3 ubiquitin protein ligase 1)
- SEPTIN11 (septin 11)
- HDAC8 (histone deacetylase 8)
- APBB2 (amyloid beta precursor protein binding family B member 2)
- SLC38A2 (solute carrier family 38 member 2)
- KDM5B (lysine demethylase 5B)
- RPS11 (ribosomal protein S11)
- RPS25 (ribosomal protein S25)
- RPL13A (ribosomal protein L13a)
- GTF2IRD1 (GTF2I repeat domain containing 1)
- RPL23 (ribosomal protein L23)
- SENP6 (SUMO specific peptidase 6)
- ATP11A (ATPase phospholipid transporting 11A)
- THSD4 (thrombospondin type 1 domain containing 4)
- NIPBL (NIPBL cohesin loading factor)
- LOC112694756 (uncharaterized LOC112694756)
- LPP (LIM domain containing preferred translocation partner in lipoma)
- RANBP17 (RAN binding protein 17)
- MEOX2 (mesenchyme homeobox 2)
- RPS3 (ribosomal protein S3)
- RPL26 (ribosomal protein L26)
- RSU1 (Ras suppressor protein 1)
- RPL12 (ribosomal protein L12)
- KPNB1 (karyopherin subunit beta 1)
- ST13 (ST13 Hsp70 interacting protein)
- RABGEF1 (RAB guanine nucleotide exchange factor 1)
- VDAC1 (voltage dependent anion channel 1)
- ACACA (acetyl-CoA carboxylase alpha)
- IGF2R (insulin like growth factor 2 receptor)
- SMC4 (structural maintenance of chromosomes 4)
- RPLP2 (ribosomal protein lateral stalk subunit P2)
- MARCHF6 (membrane associated ring-CH-type finger 6)
- MTDH (metadherin)
- LRRFIP1 (LRR binding FLII interacting protein 1)
- DOCK3 (dedicator of cytokinesis 3)
- TRIM9 (tripartite motif containing 9)
- FTL (ferritin light chain)
- ANKHD1 (ankyrin repeat and KH domain containing 1)
- MAP1B (microtubule associated protein 1B)
- MTHFD1L (methylenetetrahydrofolate dehydrogenase (NADP+ dependent) 1 like)
- TUBB (tubulin beta class I)
- FBXO11 (F-box protein 11)
- DEK (DEK proto-oncogene)
- TSHZ2 (teashirt zinc finger homeobox 2)
- TULP4 (TUB like protein 4)
- GMDS (GDP-mannose 4,6-dehydratase)
- ZMIZ1 (zinc finger MIZ-type containing 1)
- ARB2A (ARB2 cotranscriptional regulator A)
- RPS13 (ribosomal protein S13)
- RPL11 (ribosomal protein L11)

Gene set: Procainamide (hydrochloride)_AN3 CA
Procainamide (hydrochloride) perturbation in AN3 CA cell line (Tahoe Therapeutics)
